Rb1 KO mouse GSE6206 sample 1164
Mus musculus, Enrichr library Gene Perturbations from GEO

Study: GSE6206
Set type: genes differentially expressed after knockdown, knockout, mutation or overexpression of the named gene
Resource: http://www.ncbi.nlm.nih.gov/geo/

Up-regulated or higher (332):
6430706D22Rik, Aaas, Actn4, Adm, Ahcy, Alyref, Alyref2, Amd1, Amotl2, Anapc5, Ank, Anln, Anp32b, Anxa8, Apex1, Aprt, Arhgdia, Arl6ip1, Asf1b, Ass1, Atp5pf, Aurka, B230219D22Rik, Banf1, Birc5,
Brip1os, Bub1b, Cad, Carhsp1, Carm1, Casp8ap2, Cavin2, Cbfb, Cbx6, Ccna2, Ccnb1, Ccnb2, Ccnd1, Ccne1, Ccne2, Ccng1, Cd109, Cd99, Cdc123, Cdc20, Cdk1, Cdk2, Cdk2ap1, Cdk4, Cdkn1a,
Cdt1, Cenpa, Cfl1, Cggbp1, Chaf1b, Ckap2, Cks1b, Cks2, Clic1, Cnot3, Cnot9, Col2a1, Col6a1, Col6a2, Col6a3, Cox7a2, Crabp1, Crip1, Crip2, Cse1l, Ctbp1, Ctdnep1, Ctps1, Cxcl12, Cyth3,
D17H6S56E-5, Dbf4, Dcxr, Ddx1, Ddx3x, Dek, Dhx15, Dis3, Dnajc8, Dnajc9, Dnmt1, Dtymk, Ecm1, Eef2, Egr1, Ei24, Eif1, Eif2s3x, Eif4a3, Eif4b, Elof1, Emg1, Emp3, Eno1b, Ephx1,
Erdr1x, Erh, Ezh2, Fam111a, Fam162a, Fbl, Fen1, Fgf7, Fus, Gins4, Gjb2, Gjc1, Gm10335, Gm11847, Gm13430, GM20253, Gm2223, Gm2710, Gm5643, Gmnn, Gpx1, H19, H1f0, H2ac23, H2ax,
H2az1, H2az2, H3f3b, Hat1, Hells, Hint1, Hmga1b, Hmga2, Hmgb1, Hmgb2, Hmgb3, Hmgn1, Hmgn2-ps1, Hmmr, Hnrnpa2b1, Hnrnpab, Hnrnpd, Hnrnpf, Hnrnpl, Hnrnpu, Hprt1, Hspd1, Idh2, Ifitm3, Il1rl1,
Impdh2, Incenp, Ipo5, Kif20a, Kif22, Kpna2, Lbr, Ldha, Lig1, Lmna, LOC100504949, Loxl3, Lsm2, Lsm3, Lsm8, Ltbp1, Lyz1, Lyz2, Mad2l1, Magoh, Matr3, Mcm2, Mcm3, Mcm4, Mcm5,
Mcm6, Mcm7, Mcmbp, Mdm2, Mgp, Mif, Mki67, Morf4l1-ps1, Msh6, Msmo1, Mthfd1, Naca, Nap1l1, Ncapd2, Ncapg2, Ncaph, Npm1, Nsg1, Nudt21, Nuf2, Nup160, Nup37, Nup62, Nup85, Nutf2,
Orc6, Pa2g4, Paics, Pbdc1, Pbk, Pcbp2, Pclaf, Pcna, Pgk1, Phf5a, Plk1, Pml, Pola1, Pold2, Pole, Polr2m, Ppm1g, Ppp1ca, Ppp1cc, Prc1, Prdx4, Prim1, Pkd2, Prmt1, Prrc2a,
Prrx1, Prrx2, Psat1, Psip1, Ptbp1, Ptges3, Ptma, Ptn, Pttg1, Rab8a, Racgap1, Ranbp1, Rbbp4, Rbbp7, Rbm3, Rfc2, Rfc5, Rfwd3, Rpa1, Rpl10a, Rpl13, Rpl17-ps10, Rpl22l1, Rpl28, Rpl3,
Rpl4, Rpl6, Rpl7a, Rps16-ps2, Rps18-ps6, Rps23, Rps27l, Rps27rt, Rps3, Rps5, Rps6ka4, Rps8, Rpsa, Rrm1, Rrm2, Rrs1, S100a4, Sdc1, Selenoh, Serpine2, Set, Sf3a2, Sf3b3, Sgo1, Spp1,
Siva1, Ska2, Slbp, Slc19a2, Slc29a1, Slc7a5, Smc2, Smc4, Smoc2, Snrpb, Snrpe, Snrpg, Snu13, Socs5, Spcs3, Srm, Srsf1, Srsf2, Srsf4, Ssna1, Ssrp1, Stmn1, Sulf2, Sumo2, Supt16,
Tcf19, Tcp1, Tfdp1, Tipin, Tk1, Tmeff2, Tmpo, Top2a, Topbp1, Tpst1, Tra2b, Trim28, Trim59, Tspan4, Tuba1b, Tubb6, Tubgcp2, U2af1, Uba2, Ube2c, Ube2s, Ugdh, Uhrf1, Uqcrb, Usp1,
Vdac3, Vkorc1, Xist, Xpo1, Rad51, Ywhah, Zfp36l2

Down-regulated or lower (268):
Aamp, Abcg2, Acta1, Actg2, Akap12, Akr1a1, Ankrd1, Anxa1, Anxa5, Aplp2, Atosb, Atp5f1b, Atp5mk, Atp6ap1, Atp6ap2, Atp6v0c, Atp6v0d1, Atp6v0e, Atp6v1f, Atp6v1g1, Basp1, BC094435, Bex1, Bex3, Cavin3,
Ccn4, Ccnd2, Cd151, Cd200, Cd24a, Cd44, Cdh2, Cdkn2b, Chchd2, Chchd2l2, Chmp5, Chpf2, Chst12, Ckb, Clptm1l, Clta, Cltc, Cnn1, Cnn3, Col1a2, Col3a1, Col4a1, Col4a2, Col5a1, Col5a2,
Col7a1, Col8a1, Cox6b1, Cox6c, Crct1, Creb3, Csrp1, Csrp2, Cst3, Cstb, Ctsa, Ctsb, Ctsc, Ctsd, Ctsl, Cyb5r1, Dad1, Dbn1, Ddit3, Ddx3y, Dpysl3, Dusp1, Dusp6, Dynll1, Dynlt3,
Eif2s3y, Eif4a2, Emc3, Emp1, Enah, Etfb, F2r, F3, Fabp7, Fbn1, Fermt2, Fhl1, Fibin, Fkbp10, Flnb, Flnc, Fn1, Ftl1, Fxyd6, Gabarapl1, Gabarapl2, Gadd45g, Gask1b, Rgs16, Glipr1,
Glo1, Gm12481, Gm4076, Gng11, Gns, Golim4, Gpc4, Gpm6b, Grem2, Grina, H1f2, H2ac18, H2bc13, H2bc4, H3c14, Hbegf, Higd2a, Hmox1, Hsbp1, Hsd17b12, Hspa5, Hspb1, Htra1, Ier3, Ifi30,
Igf2, Igfbp2, Igfbp7, Inhba, Ints6, Iscu, Itga5, Itm2c, Jag1, Kdelr3, Lamp1, Lamp2, Lamtor3, Laptm4b, Lce1f, Lce1h, Litaf, LOC100505088, Lox, Loxl2, Lrp10, Map1lc3b, Map2k1, Mcfd2, Meg3,
Mest, Mfap5, Mfge8, Mgll, Mmd, Mmp2, Pfn2, Msrb1, Psap, Myl9, Nars1, Ndfip1, Ndrg4, Ndufa3, Ndufv3, Nfe2l1, Nid1, Noct, Npc2, Nppb, Nrp2, Nupr1, Ostc, Palld, Pappa,
Parm1, Pawr, Pbxip1, Pdcd5, Pdcl3, Pdgfc, Pfdn2, Plac8, Plin2, Plk2, Pmaip1, Postn, Prdx6, Prnp, Prr13, Psmd8, Ptgs2, Rab11a, Rab7, Rabac1, Rbpms2, Rcn1, Rcn3, Rhbdf1, Rhob,
Rhoc, Rhoq, Rnaset2a, Rnf11, Rnf128, Rnf149, Rnf19b, Rnh1, Romo1, Rpl11, Rpl31-ps17, Rrbp1, Rsu1, S100a10, S100a11, Saraf, Sat1, Sec23a, Selenow, Septin11, Serinc1, Serpine1, Serpinf1, Serpinh1, Sidt2,
Sin3b, Slc20a1, Slc6a8, Smdt1, Snx3, Sparc, Sqstm1, Srp14, Stk25, Stmp1, Taf13, Tceal8, Tceal9, Tes, Tfpi2, Tgfb1, Tgfb3, Tgm2, Thbs1, Thbs2, Timp3, Tmbim1, Tmeff1, Tmem160, Tmsb10,
Tmsb4x, Tnc, Tnmd, Tpm1, Tsc22d1, Tspan6, Tuba1a, Tubb2a-ps2, Tubb2b, Ubc, Uchl1, Uso1, Vdac2, Vti1b, Wls, Xpnpep1, Ywhag, Zyx
